Set: 18β-Glycyrrhetinic acid_A-172
Species: Homo sapiens
Database: Harmonizome dataset Tahoe Therapeutics Tahoe 100M Perturbation Atlas
Description: 18β-Glycyrrhetinic acid perturbation in A-172 cell line (Tahoe Therapeutics)
Set type: drug perturbation
Association: gene-drug perturbation associations by differential expression of gene following drug perturbation
Measurement: gene expression by RNA-seq

Increased expression (100):
MT2A, AKAP12, NDRG1, SPARC, DCBLD2, TMSB10, PALM2AKAP2, PODXL, HSP90AB1, LDHA, LOX, CALM1, CD44, B2M, FLNB, HSP90AA1, KLF6, STC1, ABCA1, RPL23, KCNMA1, HLA-A, SPTBN1, SERPINE1, EFNA5,
EGFR, IFITM3, RPS19, RPS3, LGALS1, EIF1, RPS6, EZR, PLOD2, RACK1, MSN, PPFIBP1, SFTPA2, TAGLN2, EEF2, RUNX1, PTPN14, S100A11, RPL36, C1D, LOC112694756, BNIP3L, RPS12, HNRNPH1, YWHAZ,
TPI1, RPL12, ATP13A3, ATP2B4, NPM1, CSTB, SMAD3, P4HB, FTH1, ANKRD11, ENO1, NAV2, AFDN, DOCK5, HDAC9, ENO2, FTL, RPS27, PSD3, AKAP9, TFPI, RPL37A, ITGB1, FNDC3B, CBX3,
SERINC1, GLIS3, MDM2, RPL31, ERBIN, SEPTIN9, SRRM2, PKM, TUBB4B, AHNAK2, PCBP2, MCFD2, GAPDH, PRELID2, HNRNPU, TIMP2, RAI1, RPS17, PTBP3, NOTCH2, SQSTM1, PTPN12, FLNA, RPL26, SON

Decreased expression (100):
FN1, ABI3BP, ZC3HAV1, IFIT3, KCNQ5, IGFBP3, HSPA5, ADAMTS6, COL5A1, IFIT2, S100A10, RIGI, RSAD2, DIRAS3, HSP90B1, MAP1B, SUCNR1, SAMD9, NAV1, LMNA, SLC39A11, SLC38A1, MX2, S100A6, COL1A2,
SORBS2, HLA-B, SEMA5A, CUX1, IL7R, SPAG9, KRT81, LRRC17, CANX, CACNA2D3, PRSS23, OASL, RPS6KC1, TPM1, MSI2, MEIS2, COL1A1, IFIH1, S100A4, WARS1, NUCKS1, PTMA, TNS3, COL3A1, SH3KBP1,
FNDC3A, RPS6KA2, HLA-C, VIM, IFI16, COL5A2, PLXNA2, ACTG1, GNAS, SAMD9L, CCND1, MED13L, RABGEF1, MAP4K4, FLT1, GNB4, CDH13, DDX60, TPM4, CKAP4, DLG1, TAX1BP1, TMSB4X, DKK1, COPA,
P4HA2, HNRNPK, SRPK2, KPNB1, AKT3, NPR2, TEAD1, ZMYND8, PMAIP1, LDLRAD4, RAB1A, CYTH3, ZNFX1, SAR1A, CDC42EP3, IGFBP6, GFPT1, B4GALT5, ARPC2, TUBB, HMGB1, H3-3B, LY6E, COL8A1, FGF13
